# Decitabine_SNU-423

Organism: Homo sapiens
Source: Harmonizome dataset Tahoe Therapeutics Tahoe 100M Perturbation Atlas
Set type: drug perturbation
Association: gene-drug perturbation associations by differential expression of gene following drug perturbation
Measurement: gene expression by RNA-seq

Decitabine perturbation in SNU-423 cell line (Tahoe Therapeutics)

Increased expression (100):
- FN1 (fibronectin 1)
- MYH9 (myosin heavy chain 9)
- MARCKS (myristoylated alanine rich protein kinase C substrate)
- VIM (vimentin)
- SPARC (secreted protein acidic and cysteine rich)
- HSP90AB1 (heat shock protein 90 alpha family class B member 1)
- LOC112694756 (uncharaterized LOC112694756)
- ITGB1 (integrin subunit beta 1)
- EEF2 (eukaryotic translation elongation factor 2)
- NAMPT (nicotinamide phosphoribosyltransferase)
- MKI67 (marker of proliferation Ki-67)
- CD44 (CD44 molecule (IN blood group))
- FRMD4A (FERM domain containing 4A)
- TNIP1 (TNFAIP3 interacting protein 1)
- TOP2A (DNA topoisomerase II alpha)
- UGCG (UDP-glucose ceramide glucosyltransferase)
- FNDC3B (fibronectin type III domain containing 3B)
- MSN (moesin)
- ELL2 (elongation factor for RNA polymerase II 2)
- FLNA (filamin A)
- RTN4 (reticulon 4)
- HIF1A (hypoxia inducible factor 1 subunit alpha)
- PGK1 (phosphoglycerate kinase 1)
- COL6A3 (collagen type VI alpha 3 chain)
- CENPF (centromere protein F)
- RPL3 (ribosomal protein L3)
- FLNB (filamin B)
- NAV2 (neuron navigator 2)
- AKAP12 (A-kinase anchoring protein 12)
- AHNAK (AHNAK nucleoprotein)
- MYOF (myoferlin)
- SPTBN1 (spectrin beta, non-erythrocytic 1)
- COL1A2 (collagen type I alpha 2 chain)
- LDHA (lactate dehydrogenase A)
- ABCA1 (ATP binding cassette subfamily A member 1)
- SOD2 (superoxide dismutase 2)
- SFTPA2 (surfactant protein A2)
- TXNIP (thioredoxin interacting protein)
- VCAN (versican)
- ICAM1 (intercellular adhesion molecule 1)
- ARRDC3 (arrestin domain containing 3)
- TMSB4X (thymosin beta 4 X-linked)
- ANLN (anillin, actin binding protein)
- COL1A1 (collagen type I alpha 1 chain)
- HUWE1 (HECT, UBA and WWE domain containing E3 ubiquitin protein ligase 1)
- NUCKS1 (nuclear casein kinase and cyclin dependent kinase substrate 1)
- B2M (beta-2-microglobulin)
- APP (amyloid beta precursor protein)
- ENO1 (enolase 1)
- OGA (O-GlcNAcase)
- CADM1 (cell adhesion molecule 1)
- UBC (ubiquitin C)
- JUN (Jun proto-oncogene, AP-1 transcription factor subunit)
- CKAP5 (cytoskeleton associated protein 5)
- ZMYND8 (zinc finger MYND-type containing 8)
- ADM (adrenomedullin)
- DCBLD2 (discoidin, CUB and LCCL domain containing 2)
- GAPDH (glyceraldehyde-3-phosphate dehydrogenase)
- NONO (non-POU domain containing octamer binding)
- ACTN1 (actinin alpha 1)
- SEPTIN9 (septin 9)
- PABPC1 (poly(A) binding protein cytoplasmic 1)
- PHLDB2 (pleckstrin homology like domain family B member 2)
- SMAD3 (SMAD family member 3)
- TPX2 (TPX2 microtubule nucleation factor)
- TPM4 (tropomyosin 4)
- UBE2E1 (ubiquitin conjugating enzyme E2 E1)
- BASP1 (brain abundant membrane attached signal protein 1)
- PPARD (peroxisome proliferator activated receptor delta)
- ANXA2 (annexin A2)
- STAT1 (signal transducer and activator of transcription 1)
- SCD (stearoyl-CoA desaturase)
- KLF6 (KLF transcription factor 6)
- CALD1 (caldesmon 1)
- SERPINE1 (serpin family E member 1)
- OPTN (optineurin)
- SLC38A2 (solute carrier family 38 member 2)
- SBF2 (SET binding factor 2)
- CTSD (cathepsin D)
- EGR1 (early growth response 1)
- KPNB1 (karyopherin subunit beta 1)
- ATP13A3 (ATPase 13A3)
- AFDN (afadin, adherens junction formation factor)
- H1-4 (H1.4 linker histone, cluster member)
- SDC4 (syndecan 4)
- CTSB (cathepsin B)
- P4HA1 (prolyl 4-hydroxylase subunit alpha 1)
- CD59 (CD59 molecule (CD59 blood group))
- PRKDC (protein kinase, DNA-activated, catalytic subunit)
- MCL1 (MCL1 apoptosis regulator, BCL2 family member)
- PTPN12 (protein tyrosine phosphatase non-receptor type 12)
- TXNRD1 (thioredoxin reductase 1)
- IGFN1 (immunoglobulin like and fibronectin type III domain containing 1)
- PRRC2C (proline rich coiled-coil 2C)
- STAT3 (signal transducer and activator of transcription 3)
- CSDE1 (cold shock domain containing E1)
- TAPBP (TAP binding protein)
- KIF4A (kinesin family member 4A)
- RB1CC1 (RB1 inducible coiled-coil 1)
- NPEPPS (aminopeptidase puromycin sensitive)

Decreased expression (100):
HSPA5, KCNMA1, GBE1, IQCJ-SCHIP1, MAGI2, INTS6, RPS12, HMGA2, AGAP1, RPS3, RPL37A, HSP90B1, MT2A, CDH13, KYNU, AFF3, GLIS3, RPLP2, FRMPD4, EFNA5, PDE10A, RBMS3, RPS8, RPS23, IMMP2L,
HERC4, PAPPA, HDAC9, RPL7A, ZSWIM6, IARS1, FNIP1, TANC2, IGFBP3, ZCCHC7, CANX, RPL31, RPL26, SOX5, NHS, SQSTM1, BICC1, RPS29, RPL5, SMYD3, RPS10, CDK13, RPS19, ZBTB20, NABP1,
SUPT3H, PCBP3, RAI14, RBFOX1, ZHX2, TMSB10, PHF3, TPT1, FBXL7, KDM4C, RTN3, PRELID2, EIF1, RPS13, RPS24, IL1RAPL1, TMEM132D, GOLGB1, RND3, USP53, VAC14, RPS27A, MBD5, N4BP2L2, PTH2R,
EGFR, SIPA1L1, RPS16, RPS17, SPDYA, SDCBP, DIAPH2, NR6A1, PLSCR1, RPL23, RPL36A, ASCC3, ASPH, GDF15, MMP12, PALLD, KANSL1L, SAMD3, P4HB, PTPRK, RPS25, TLE4, DDIT3, PFKFB4, TBC1D22A
